Organism: Homo sapiens
Source: CM4AI KOLF21J CRISPRi Gene Perturbation Atlas, Harmonizome

Up-regulated genes (202):
DNASE1L2, TRPM2, SIRPG, SPINK13, ASB12, COL6A5, DUSP9, DAW1, GOLGA6D, LRRC70, CSAG1, CDKN2A, PTPN7, PI16, SERPINA10, VTCN1, LRRC3, SAP18, C6orf58, PTGFR, CDK5R2, STK3, RIPPLY2, FASTKD3, OR5B12,
GATA1, FKBP10, TIPE2, PPP6R2, TIMM10, TMPRSS11D, TBX1, CDH19, PAPOLA, CIMIP2B, PLCZ1, ELL2, NPFFR1, IFIH1, RAB5C, MYOM3, IL33, OCSTAMP, BPIFA3, CEMP1, SLC38A3, HSDL2, MAGEC3, TRIM15, CXCR5,
CFAP47, DPEP2, CRYGA, TMC2, UCN, HOOK1, CLEC6A, FGF17, ZNF365, SPDYE11, KCNMB4, BIRC7, SMPD1, RGS11, CEND1, TNFSF8, CSF1R, PNLIPRP2, SPACA3, MCHR1, SHISA8, TRMT1L, OPTC, HES7, MT3,
KIFAP3, TAS1R1, GRAMD1B, CTXN2, PIKFYVE, GNA11, PSMB6, ERAP2, PTH1R, SPMIP9, ALX4, IFIT2, CALHM3, MEPE, RFX3, CEBPE, ITGAM, TSLIG2, CIBAR2, CMPK2, PRG2, PCDHGA11, SMAD7, CTSA, OR52N2,
HAVCR1, NR5A2, SPANXN2, CHADL, MGP, RGPD3, NFX1, CAPN13, ENTHD1, OR52E4, RPS6, HAO2, PLGLB2, EGFLAM, CLDN10, KHDC1L, KCNE4, COL28A1, IL10RA, PSKH2, RAG1, PGAM4, PAX8, RANBP17, PHTF2,
TMEM167A, CLCA2, POPDC2, POTEJ, OAZ3, NT5C2, ASB9, LGALS2, CHRM1, HLA-DQA1, LRTM3, SERTAD3, PNMA5, ZAR1L, GCM1, RPL14, ALDH3B1, ASF1B, LSR, PNPLA8, SRPX2, EOMES, HCRTR1, C2orf66, HMGCS2,
PXDC1, CELA3A, PGM5, MYBPHL, CDC42BPG, SLC23A3, CFAP73, GPR17, BMX, KCNJ4, GOLGA8R, GLRA1, POMK, TMCO1, ANKS4B, DNAJC22, SFRP5, ZNF853, FBXO47, OR8G5, SUN3, LILRB3, EPGN, SLC22A24, SRSF8,
GDPD3, TCF21, NXPE4, DLX3, LAIR1, SPINK9, C1QTNF8, FAM151A, ERVV-2, SPEF1, OR52N1, SPATA31H1, OXGR1, VEGFD, LPO, C1orf185, CFB, MYPN, S100B, BANF2, PRMT6, MAG, CDH5, RSAD2, MSANTD5,
TOR1AIP2, TRPV3

Silenced gene: GORAB
